# Lycat Modulates Altered H2122 GSE149054 1

Organism: Homo sapiens
Source: Enrichr library RNAseq Automatic GEO Signatures Human
Set type: genes differentially expressed between conditions of a GEO RNA-seq study

Up-regulated or higher (250):
AADAC, ABHD17C, ABLIM3, ACTG1, ACTN1, AGR2, AIMP1, AKAP12, AKR1C1, ANTXR2, AP1S2, APOBEC3C, AREG, ARF4, ARPC5L, ASCC3, ASPH, ATOX1, ATP6V0E1, BBC3, BLOC1S2, BNIP3, BZW1, C16orf89, CAPN2,
CCNB1, CD44, CD55, CD59, CDCP1, CDH2, CDKN1A, CHST11, CIMIP2A, CISD1, CLMP, COL27A1, COL8A1, CORO1C, CPNE3, CSF3, CSNK1G1, CSTF2T, CT45A5, CXCL8, CYCS, CYFIP2, DCBLD2, DCTD, DDTL,
DDX21, DESI1, DHRS7, DKK1, DNAJC12, DNLZ, DPYSL3, ECHDC1, EID1, EIF1AX, EIF5, ELL2, EMP2, EPGN, EREG, ERVK3-1, ETF1, FAM3C, FERMT1, FHL2, FKBP11, FOSL1, G0S2, G3BP1, GADD45A,
GDF11, GNG11, GPR180, GPX3, GRAMD1B, GTF2IRD1P1, HINT1, HIPK2, HMOX2, HPD, HS3ST3A1, IDH3A, IER5, IKBIP, IL11, IL1A, IL32, INPP1, IPO5, ISCA1, ITGA2, JUN, KDSR, KLF6, KPNA4,
KYNU, LDB2, LGALS1, LRRC75A, LYAR, MALT1, MAP1B, MAP4K4, MAPK1IP1L, MAPKAP1, MCL1, MDM2, MED14, MFF, MIEF1, MORN1, MT-CO1, MT-CO2, MT-CO3, MT-CYB, MTRNR2L1, MTRNR2L10, MTRNR2L11, NAMPTP1, NAP1L4,
NME1, NPM1, NT5E, NUCLEOLIN, ODC1, OPTN, ORMDL1, ORMDL2, PACC1, PAQR3, PARK7, PDE7A, PHLDA1, PHLDA2, PHLDA3, PKIA, PLK2, PLLP, PNO1, POLE3, PPIF, PRKAR2A, PRKX, PRMT6, PROM2,
PRXL2C, PSME3, PTGDR2, PTGS2, PTP4A1, PUDP, PURA, QSOX1, RAB29, RAD51C, RAI14, RAMAC, RBMX, REEP3, RHEB, RIC3, RNF149, RPL12, RPL23AP82, RPL28, RPL37, RPL37A, RPLP1, RPP25, RPS19,
RPS27L, RPS4X, RRM2B, RSPO3, S100A14, SCOC, SERBP1, SERPINA1, SERPINB1, SFPQ, SH3KBP1, SLC25A6, SLCO4A1, SMAGP, SMIM12, SMTN, SNX27, SOWAHC, SREK1IP1, SRP19, SSR1, STC1, STIMATE, STOM, STX6,
SYAP1, TAOK3, TFPI2, TGM2, TIGAR, TIMM17A, TIMP1, TM7SF3, TMEM184A, TMEM245, TMEM41A, TNFRSF10C, TNPO1, TOMM34, TOMM5, TOMM7, TPM4, TPT1, TRPA1, TSC22D1, TUBA1C, TUBB4B, TUFM, TXN, TXNL1,
UBA52, UBE2B, UBE2F, UBE2N, UBE2V1, UBE3A, UCHL3, UFM1, UGT1A10, UQCC5, UQCRFS1, VCL, VDAC2, WDR77, WIPI2, WNT5A, WNT7B, WWC1, ZBED2, ZBTB38, ZC3H12C, ZDHHC9, ZMAT3, ZNF37A, ZRSR2P1

Down-regulated or lower (250):
AARS1 ABCB6 ABCC3 ACSBG1 ADAM9 ADGRG1 ADGRL1 AKAP9 AKR1B10 AKR1C2 AKR1C3 ALDH1L2 ALX4 AMIGO2 ANKRD11 ANKRD12 ANXA2 APOL6 APP AQP3 ARHGAP5 ARHGEF19 ARID1A ARID4A ASNS
ASPM ATF4 ATP1B1 ATP5F1E ATP8A1 ATXN3 AZI2 BAZ2B BCAT1 BEST1 BMP7 BRD10 BTBD9 BTF3L4 CARS1 CBS CBX2 CBX5 CCDC88A CCN6 CCNG2 CCPG1 CDC25B CDK5RAP2 CENPE
CENPF CEP152 CEP290 CFL2 CHD2 CHD3 CHD9 CLCN3 CLMN COG5 COL1A1 COMT CPLX2 CSTB CTAGE4 CTH CTSV CWF19L2 CXXC5 CYP24A1 DAAM1 DAQB-143M3.10 DDIT3 DEK DENND2B
DHTKD1 DLX2 DMXL2 DNAJB14 DNASE2 DPYSL2 DYNC1I2 DYNC1LI2 EIF2AK2 EIF2S2 EPRS1 ERBB3 F11R FECH FGF12 FOXQ1 FREM2 FSIP2 FZD1 GARS1 GATAD2B GCLM GHITM GID8 GNAS
GOLGA4 GPT2 GTF2IP4 H3-3A HELLS HERPUD1 HES1 HEXIM1 HIP1 HIPK3 HJURP HMGB1 HMGN5 HMMR HNRNPA3 HNRNPL HSD17B4 HSP90B1 HSPA5 IARS1 ID2 IDH1 IFI27 IFI44L JADE1
JDP2 KIAA0319 KIF14 KIF20B LAMA5 LAMB2 LARP7 LBR LMO4 LOC102724560 LRRC37A MAB21L3 MAPK6 MFSD2A MIA2 MIS18BP1 MNS1 MOCOS MS4A6A MTHFD2 N4BP2L2 NCOA7 NDC80 NEK9 NKD1
NME7 NNMT NOC2L NOTCH3 NR0B1 NRAS NREP NSFL1C NUF2 NUP107 NUPR1 PATJ PBX1 PCSK7 PDCD10 PDE4D PDS5B PHF3 PHGDH PHKB PIGF PJA2 PNISR POLR2J3 POMT2
PRPF39 PRRC2B PSAT1 PSIP1 PSPH PTP4A2 RAD21 RBM23 RHOBTB3 RNF213 RNF217 RNF24 RP11-206L10.2 RP11-213G2.3 RPL23A RPS6KA2 RPS6KA5 RTF2 RTN1 S100P SARS1 SAT1 SCAMP1 SDC2 SH3BP5
SKIL SLC16A1 SLC31A1 SLC44A1 SLC7A1 SLFN13 SMAD6 SMC2 SMC3 SMC4 SMIM14 SNAPC3 SORL1 SOX12 SPPL2A SRGAP2C STAG2 STC2 STMN1 STX16 SUZ12 SYNE2 TBC1D8B TCF25 TCF4
TCIM TERF1 TESC TGFBI TM9SF3 TMEM45A TMTC3 TMX4 TOP2A TRAPPC11 TRIB3 TRIM59 TRIML2 TRIP11 TRMT6 TSN TTC3 TTC39B WFDC2 WSB1 XBP1 XPOT YARS1 ZCCHC8 ZNF292

Study: GSE149054
